Organism: Homo sapiens
Source: Enrichr library Proteomics Drug Atlas 2023
Set type: proteins whose abundance changes after treatment with a compound
Resource: https://www.nature.com/articles/s41587-022-01539-0

Up-regulated or higher (141):
RPL37, TNRC18, RNF167, LMTK2, PCDHGA10, COL14A1, SPIRE2, MARCKS, BAK1, IGFBP6, APOE, NIBAN1, DCLRE1C, CLN8, C4BPA, KDM4D, ZNF771, LAMB3, HAL, CDC42EP2, JAG1, FAM193A, TNFRSF12A, F5, COL6A3,
SUCO, PLEK, UNC13C, BTBD3, ENTR1, TNFRSF1A, THBS1, SEZ6L2, KDELR1, RWDD2A, SLC35B1, RBX1, CASP10, HGFAC, ZNF35, FOSL1, CDCA3, CPN1, KLF4, CASKIN1, CCN1, MBP, BRD9, F8, SLFN5,
MAP3K12, TMUB1, PRELID3B, SERPINB8, GPANK1, MIEF2, TRIB3, MARCKSL1, MYADM, MCL1, PDIK1L, AMACR, CTSL, PRAF2, DAP, GRK5, FBXO33, GINM1, CCN2, PRG4, EIF2B4, HSBP1, CKM, SEC11C, SLX4,
SERINC3, KMT2E, TFAP2C, RILPL2, ITGB1, NRP1, SPTBN5, SDHAF4, SLC35A1, UPP1, RNF166, SEMA3B, BLOC1S5, CHRD, IGFBP3, ZNF224, HSPA8, HBA1, ENSA, FHL1, TRAM2, FAR1, NLRC3, ACD, ELOVL6,
H1-0, ONECUT3, VTN, TFAP4, CST6, POFUT3, FOSB, PRELID1, CPA4, SLC44A2, CCDC158, FANCM, WWC2, RNASE4, PPP1R15A, RTN1, SERPINE2, LAMC2, RAPGEF5, EID2, PRR12, TANC2, CCSER2, CDK2AP1, TICRR,
F2, GPATCH2L, DHRSX, PPP1R11, HMOX1, QSOX1, ABHD3, IGFBP5, CD82, CD58, TIMP3, LMLN, CCDC57, C1QTNF3, PIM1, H1-2

Down-regulated or lower (147):
ANGPTL4, FADS1, FZD7, NLGN2, ACTN4, RTN4R, SLC25A44, TMEM51, WDR20, ZIC5, POLR1D, ECHDC3, IDI1, CDK18, TTYH2, SCD, SLC2A3, COPZ1, WIZ, GM2A, LMOD1, ALG13, ZKSCAN3, HEMK2, NDUFA5,
MDP1, GUCD1, COX7A2, TSR2, HNF4A, SDHC, ERBB3, PAIP2, RGN, PPP2R2D, NFYB, COXFA4, GAMT, POLR3H, ZNF526, COMMD9, ARMC7, UBE2L6, TRAPPC2, TNFAIP1, TIMM10B, BDP1, PDGFC, TRIM32, RPA3,
PFKFB1, COA4, XTBD1, CYB5B, SNX16, LMBR1, SMAD1, CDC34, PFDN4, NUTF2, ZNF354B, FBXO44, SLC10A4, CALM2, INPP5J, TPST2, NCS1, NDUFA3, ST6GALNAC4, CCDC66, DNAAF2, DUSP22, GINS4, BOLA2, DDTL,
LSM1, MSMO1, RNASEH2C, CNTRL, GLT8D2, CHN1, LGALSL, BORCS5, TMEM135, UCHL3, COMMD2, MYL3, HINT1, NADK, ARL14EPL, TM7SF3, ELOC, ARHGEF35, ENDOD1, SLC38A12, DNAJC22, COQ2, ACY1, TMEM175, NAA20,
PTMA, TMEM129, ZC3H14, PUDP, ANKRD39, SLC12A8, ETV6, MIEN1, ARID3A, GTF3C6, ELOB, GRTP1, FDFT1, DYNLRB1, ANP32A, ABCF1, SLC41A3, NMNAT3, SPC24, CNTNAP1, ADGRL1, RNF145, PYGM, S100A2, B2M,
TOMM22, NDUFB8, WDR5B, SDR16C5, POLR2I, SLC26A2, RAD23A, DDT, TSPAN31, PHPT1, COQ6, SLC25A38, HINT2, SH3BGRL, LYPLA2, CSTB, STARD4, ASTE1, LARGE2, DNAJC24, CIAO2B, SLC9D1

Set: Ivacaftor
